# CPC011 VCAP 24H-ramipril-10.0

Organism: Homo sapiens
Source: Enrichr library LINCS L1000 Chem Pert
Set type: genes differentially expressed after treatment with a drug or compound
Resource: https://clue.io/

Up-regulated or higher (27):
- AAGAB (alpha and gamma adaptin binding protein)
- ADH5 (alcohol dehydrogenase 5 (class III), chi polypeptide)
- AKR1C1 (aldo-keto reductase family 1 member C1)
- ALG12 (ALG12 alpha-1,6-mannosyltransferase)
- ANGPT2 (angiopoietin 2)
- ARHGAP35 (Rho GTPase activating protein 35)
- ATF7IP (activating transcription factor 7 interacting protein)
- BHLHE40 (basic helix-loop-helix family member e40)
- CCDC33 (coiled-coil domain containing 33)
- CORO1A (coronin 1A)
- EFCAB11 (EF-hand calcium binding domain 11)
- EPAS1 (endothelial PAS domain protein 1)
- GPR161 (G protein-coupled receptor 161)
- GYS1 (glycogen synthase 1)
- HNRNPH2 (heterogeneous nuclear ribonucleoprotein H2)
- JPT2 (Jupiter microtubule associated homolog 2)
- MARS1 (methionyl-tRNA synthetase 1)
- ME2 (malic enzyme 2)
- NCK2 (NCK adaptor protein 2)
- NOSIP (nitric oxide synthase interacting protein)
- PDE4DIP (phosphodiesterase 4D interacting protein)
- PROS1 (protein S)
- SPAG7 (sperm associated antigen 7)
- TEX41 (testis expressed 41)
- TRAPPC6A (trafficking protein particle complex subunit 6A)
- ZSCAN12 (zinc finger and SCAN domain containing 12)
- ZZEF1 (zinc finger ZZ-type and EF-hand domain containing 1)

Down-regulated or lower (23):
- ABHD2 (abhydrolase domain containing 2, acylglycerol lipase)
- ADSL (adenylosuccinate lyase)
- AHCYL2 (adenosylhomocysteinase like 2)
- AKT1 (AKT serine/threonine kinase 1)
- ANKRD12 (ankyrin repeat domain 12)
- ARID4A (AT-rich interaction domain 4A)
- ARPC2 (actin related protein 2/3 complex subunit 2)
- ATP5MJ (ATP synthase membrane subunit j)
- BCKDHB (branched chain keto acid dehydrogenase E1 subunit beta)
- BTF3P11 (basic transcription factor 3 pseudogene 11)
- CDKN2D (cyclin dependent kinase inhibitor 2D)
- CEP135 (centrosomal protein 135)
- COPZ1 (coat protein complex I subunit zeta 1)
- DDB2 (damage specific DNA binding protein 2)
- IGHM (immunoglobulin heavy constant mu)
- IL17RC (interleukin 17 receptor C)
- LILRA6 (leukocyte immunoglobulin like receptor A6)
- LOC100507009
- LSM14A (LSM14A mRNA processing body assembly factor)
- NRP1 (neuropilin 1)
- REEP5 (receptor accessory protein 5)
- TADA3 (transcriptional adaptor 3)
- WFDC8 (WAP four-disulfide core domain 8)
